# Human skeletal muscle (vastus lateralis) 25 years vs 67 years GDS473 aging:92

Organism: Homo sapiens
Source: Enrichr library Aging Perturbations from GEO
Set type: genes differentially expressed between older and younger samples
Resource: http://www.ncbi.nlm.nih.gov/geo/

Up-regulated or higher (365):
HJV, TBX15, HP1BP3, LYSMD2, USP32, PPM1K, KIF5B, TGFBR3, KIF13A, TADA2B, KHDRBS1, SMTNL1, CCDC6, ANAPC16, LOC100506858, VAPB, PDLIM3, LMAN1, TNIK, SMAD9, NRAP, STAC3, ATP2B1-AS1, ACTB, LOC728061,
ANKRD37, SSH2, DERL1, MED19, RPL34, IP6K3, GNAO1, FAM161B, CNBP, VHRT, MAU2, CMSS1, TTN, MKNK2, DOK7, HDAC4, RAB10, GSPT1, LRRC37A2, ANKRD40, RPS27A, RPL23A, CRIM1, MINDY1, CD36,
UHMK1, HSP90AB1, FAM177A1, PDK4, GON4L, RPS15A, STARD7, PPDPF, EIF3D, GID8, EIF2S3, ARRDC2, TMEM167B, SP4, RPL30, TTC32, FRRS1L, NONO, RBM24, IPO8, NEAT1, TRDN, WASH3P, ATP1B4, KIF1B,
FAU, RNPS1, LNPEP, TRIM7, PRKAA2, ASB8, HOXA3, MRPL53, IK, KLHDC8B, QSER1, ZFP91, RPL12, NUDT19, ZMAT2, SELENOM, EFTUD2, ABLIM2, SMG1, ANKRD23, OBSCN, RCOR3, KAT6A, MALAT1, SMOC2,
PCM1, PRRX1, WWC3, USP13, H3P6, SNORD104, BCL6, ANAPC5, GSDMC, JPT1, SH3BP5, NUCKS1, NORAD, HNRNPK, UBE2B, RPL4, H2AJ, SYNPO2, RREB1, ADPRHL1, MYLK3, HNRNPUL2, TMEM52, MRFAP1, NPM1,
HIPK3, SPAG9, DLGAP4, RNF115, FAM217B, SELENOH, PNISR, LOC100289333, B3GALNT2, SEPTIN2, LINC00847, ADAMTSL4, C12orf75, OAZ1, LOC100129380, MRPL14, RPL35A, RPUSD4, SLC25A33, TPRG1L, FBXO31, KIAA1652, FBXO32, KRT17P5, UBE2Q2,
LONRF3, PLIN4, PDPR, FLRT3, DCTN4, NBPF15, ELOB, ARAP1, LOC153684, EEF2K, LOC100129550, RPS13, ZFAS1, USP2, PRKAR2A, CMBL, SP1, LOC100506966, HECTD1, ALPK3, ACSS2, ADI1, PPP6C, TSTD1, LOC100506563,
INKA2-AS1, GLG1, RPS10, PLIN5, RPS16, STAT2, ZNF275, UBE2G1, LGALSL, PWWP3B, NUMBL, CPED1, MIB1, MYLK2, DDX59, SPPL2A, TMEM38A, RPL19, MLXIP, SON, KCNQ5, DUSP23, FUS, SLC7A2, HHATL,
NFIC, PARM1, SLC16A10, JPH2, ARPP21, ZC3H12C, ATF7IP, TLE1, DNAAF9, PPP1R1A, CWC15, CHMP3, ANKRD33B, HNRNPA1, DDX39B, RFX7, DHTKD1, CASTOR3P, MSS51, PCF11, DYNC1LI2, CCNDBP1, NUTM1, RPS6KB1, C10orf71,
RPA1, MBNL1, MLLT6, RPS11, SYNPO2L, STUB1, PRPF8, KLF13, PILRB, FOXO3, IGFL1, QNG1, IRF2BPL, TARDBP, SNRNP200, NBPF11, LOC100507625, COLCA1, COX14, GTF3C5, ANXA11, SSPN, ZBTB4, CIPC, LAMTOR1,
TRIM47, CEP85, ZRANB2, RAD23B, ATOSA, SLC25A25, ZBTB20, SH3PXD2A, LOC100130705, PPP2R5E, HNRNPM, CSDE1, ZNF784, SRP68, ACTG1, GCOM1, TBL1XR1, LOC729680, RHEX, EMC3, C10orf62, UACA, USP54, RWDD4, UBAC2,
TSACC, BTBD6, DDX5, C12orf57, CFL1, MORF4L1, PRKAB2, HINT1, TCEA3, RPS24, NDUFS8, LOC101927478, LOC100506948, CXCL14, SECISBP2, LTBP2, RPL10A, ARHGEF25, PDRG1, TTC9C, ZNF106, PEBP4, CCDC152, CERT1, CHMP4B,
PKDCC, MAFK, IGKC, PSMB2, MBNL1-AS1, SCARB2, DENND2C, MTPN, SLC25A34, ADSS1, TPM3, SNHG19, TMEM245, SNHG6, MITF, MTURN, CDC42EP3, SIRAL2, CENATAC, LOC283728, USP22, CXXC5, ALPK2, JTB, CMYA5,
ABCC5, MEF2D, TRIM25, RPL28, SELENOK, DAZAP1, CCNL2, KBTBD12, EGR1, KARS1, SORBS1, TMED4, STYXL2, ZFX, MYPN, SBDS, COA8, SGCD, ASH1L, DDI2, GDNF, TRIP12, MIR1-1HG, CEP85L, GPBP1,
RPL21, SLC22A3, JPH1, QKI, EYA4, ALKBH5, RPL27, FAM238C, KSR1, KIF1C, DNAJC1, XPO4, CDK13, SEMA4D, LOC100286909

Down-regulated or lower (235):
ACBD5, AK3, AKTIP, ALDOA, ANKH, ANP32E, AP5M1, APPL1, ASB12, ASB2, ASB5, ASPH, ATAD1, ATP5MK, ATPAF1, BOLA3, C15orf61, C18orf32, C4orf54, C6orf136, CAB39, CACNA2D1, CAMTA1, CAPNS1, CARNS1,
CAVIN4, CENPV, CFL2, CHCHD10, CIAO2A, CISH, CMC1, CNBD2, CNKSR2, COA6, COPS9, COQ10A, COQ3, COQ8A, COX4I1, CYSTM1, DAD1, DANCR, DHRS7C, DMAC1, DMRT2, DNM1L, DRAM2, EEF1AKMT1, EEF2,
EIF2A, EIF3F, EIF4G2, EMC4, EMCN, EPDR1, ETFRF1, FAM162A, FAM178B, FAM220A, FITM1, FKBP5, FNDC5, FRMD3, FSD2, FUNDC2, FYTTD1, GPIHBP1, GTF2IRD2, GTF3C6, HIBADH, HIKESHI, HSPA8, HSPB6, IFI27L2,
IGDCC4, IGFN1, IMMP2L, ITGB6, KANSL1-AS1, KCNJ11, KCNJ2, KGD4, KLC4, KLHL31, KLHL41, KPNA4, LACTB, LINC00294, LINC00844, LMOD2, LOC100288194, LOC100505592, LOC100505711, LOC100505937, LOC100506047, LOC100506870, LOC100510649, LOC286071, LRRC2,
LRRC39, LRRC3B, LSM10, LTAP1, LYRM7, MAFB, MCRIP2, MFF, MICOS10, MICOS13, MIMS1, MRLN, MRPL36, MRPL41, MRPS15, MRPS24, MT-CO3, MTCH2, MTLN, NAA50, NANOS1, NARS1, NATD1, NAXE, NDUFA11,
NDUFA12, NDUFAF4, NDUFAF5, NDUFB10, NDUFB9, NDUFC1, NDUFV3, NECAB3, NEDD1, NEURL1B, NEXN, NIBAN3, NIPSNAP3B, NME7, NOB1, NOS1, NR1D2, NSMCE1, NTPCR, NUDT3, OIP5-AS1, OST4, PAIP2, PARK7, PCMTD1,
PCYOX1, PDLIM5, PDP1, PGP, PKIA, PLCD4, PLN, PLPP7, PNPT1, POLDIP2, PPDPFL, PPID, PPP1CB, PPTC7, PRADC1, PRDX5, PSMD6, PTRHD1, RAB5IF, RBM6, RILPL1, RMI2, RNASEK, RNF123, RPL11,
RPL14, RPL6, RPS3A, RPS6, RPS7, RSPO3, RWDD2B, SASH1, SCN4B, SEMA5B, SIX1, SLC25A3, SLC25A30, SLC35A4, SLC38A2, SLC40A1, SLC41A1, SLC49A4, SMIM19, SMIM26, SMYD1, SNHG16, SNHG29, SNX3, SNX32,
SPAG7, SRL, SRP14, STAU2, STIMATE, STRADB, SYNPO, TBC1D1, TIMM21, TIMM23, TIMM50, TIMM8B, TIMMDC1, TMBIM4, TMEM126A, TMEM143, TMEM230, TMEM38B, TMOD4, TOB1, TP53INP2, TPM2, TRIM52-AS1, TRPT1, TTL,
TUSC1, UQCC2, UQCC6, UQCR10, USP38, VGLL2, VPS29, XIRP1, XIRP2, ZYG11B

Study: GDS473
